Set: CPC020 A549 6H-BRD-K06750613-10.0
Species: Homo sapiens
Database: Enrichr library LINCS L1000 Chem Pert
Set type: genes differentially expressed after treatment with a drug or compound
Resource: https://clue.io/

Up-regulated or higher (51):
- ADCYAP1 (adenylate cyclase activating polypeptide 1)
- APOE (apolipoprotein E)
- ARHGAP33 (Rho GTPase activating protein 33)
- ATP6V0E1 (ATPase H+ transporting V0 subunit e1)
- C11orf71 (chromosome 11 open reading frame 71)
- CAPN10 (calpain 10)
- CASC3 (CASC3 exon junction complex subunit)
- CBLL1 (Cbl proto-oncogene like 1)
- CCDC59 (coiled-coil domain containing 59)
- CCKBR (cholecystokinin B receptor)
- CCL25 (C-C motif chemokine ligand 25)
- CCND2 (cyclin D2)
- CD33 (CD33 molecule)
- CD4 (CD4 molecule)
- CDADC1 (cytidine and dCMP deaminase domain containing 1)
- CFH (complement factor H)
- CLEC4A (C-type lectin domain family 4 member A)
- CTSE (cathepsin E)
- DDAH1 (dimethylarginine dimethylaminohydrolase 1)
- DPM2 (dolichyl-phosphate mannosyltransferase subunit 2, regulatory)
- DRD1 (dopamine receptor D1)
- EIF3M (eukaryotic translation initiation factor 3 subunit M)
- EIF5A (eukaryotic translation initiation factor 5A)
- ELAVL1 (ELAV like RNA binding protein 1)
- ERG28 (ergosterol biosynthesis 28 homolog)
- ETV2 (ETS variant transcription factor 2)
- FOXC2 (forkhead box C2)
- GSDME (gasdermin E)
- GTF2H3 (general transcription factor IIH subunit 3)
- HBB (hemoglobin subunit beta)
- HCCS (holocytochrome c synthase)
- HIGD1B (HIG1 hypoxia inducible domain family member 1B)
- HLA-DRB4 (major histocompatibility complex, class II, DR beta 4)
- ITGB1BP1 (integrin subunit beta 1 binding protein 1)
- ITPR1 (inositol 1,4,5-trisphosphate receptor type 1)
- MALT1 (MALT1 paracaspase)
- MPC2 (mitochondrial pyruvate carrier 2)
- PAGR1 (PAXIP1 associated glutamate rich protein 1)
- PRCP (prolylcarboxypeptidase)
- PROS1 (protein S)
- PTK2B (protein tyrosine kinase 2 beta)
- PTPN21 (protein tyrosine phosphatase non-receptor type 21)
- RAD50 (RAD50 double strand break repair protein)
- RPP38 (ribonuclease P/MRP subunit p38)
- RSU1 (Ras suppressor protein 1)
- SFN (stratifin)
- SORBS3 (sorbin and SH3 domain containing 3)
- SPR (sepiapterin reductase)
- TAF1A (TATA-box binding protein associated factor, RNA polymerase I subunit A)
- TANC2 (tetratricopeptide repeat, ankyrin repeat and coiled-coil containing 2)
- ZNF821 (zinc finger protein 821)

Down-regulated or lower (72):
ABCC3 ABCG1 ADH5 ADRA1A ADRB1 AK2 AKAP13 ALDOA AMZ2 ANKRD12 ARHGAP25 ARMC9 ATF7IP ATP2A3 AURKA BAHD1 CAPRIN1 CARHSP1 CASKIN2 CCDC33 CD81 CDC45 CHRNA2 CLEC1B CLN3
CLN5 COPS8 CPNE6 DHDDS DIO1 DNPH1 DPY19L2P2 DUSP4 ECPAS EED EIF1AX EP300 EPAS1 EVA1B FAM234B FGF2 FKBP4 GAPDH GINS2 GNA11 GOLGB1 HHLA1 HIF3A HSPH1 IDH2
IL16 ITGB4 KIAA0319L KNOP1 LINC01565 LMF2 LMX1B MAPKAPK5 MELK NALF2 NFIB NR2E1 NRAS OXCT1 RASA1 RETREG2 RFC5 SH3BP5 SMYD3 TMEM109 UBE3B XBP1
